# CPC004 VCAP 24H-bisacodyl-10.0

Organism: Homo sapiens
Source: Enrichr library LINCS L1000 Chem Pert
Set type: genes differentially expressed after treatment with a drug or compound
Resource: https://clue.io/

Up-regulated or higher (99):
ABCA2 ABCA5 ABCF3 ACTB ADAMTS8 ADAR ADCY3 ADCYAP1 ADD3 ADO AGRN AKT1 AKT3 ALDH7A1 ALOX5AP ANKRD12 ANP32A APOC1 ARHGEF3 ARID5B ASPN ATG9A ATP2B1 ATP5MJ ATP6V0B
AURKA B9D2 BAIAP2 BLK BMP7 CACNA1I CALM1 CAPN10 CARTPT CASP10 CCDC144A CCL5 CDC14A CDC25B CDKN2D CFH CHKB CLOCK CREB3L1 CRKL CRYZ CSF2RA CSNK2A1 DAG1 DBI
DNPEP DPM2 DPT DPYSL4 DYNLL1 DYNLT1 EHMT1 ENTREP3 ESR1 FOXF1 FOXI1 GAPDH GFAP GLI2 GNAT1 GPATCH1 GRIK1 HEMK1 IKBKB IL21R IQGAP1 JPT2 KYAT3 MDN1 NCK2
NPY NRF1 NRSN2 NRTN NTRK2 OLFML2B PKP3 PLCB3 PLS1 PTPRC RASGRF1 RFC5 RNMT SBSPON SCYL3 SMARCA4 SPAG7 SPDL1 TCF12 TM4SF1 TMEM97 TP53 WASHC3 XBP1

Down-regulated or lower (78):
- VPS72 (vacuolar protein sorting 72 homolog)
- GATA2 (GATA binding protein 2)
- NAXD (NAD(P)HX dehydratase)
- IGF2BP2 (insulin like growth factor 2 mRNA binding protein 2)
- KRT18 (keratin 18)
- LYRM1 (LYR motif containing 1)
- CRYBB1 (crystallin beta B1)
- IMPDH1 (inosine monophosphate dehydrogenase 1)
- CBFA2T2 (CBFA2/RUNX1 partner transcriptional co-repressor 2)
- HMOX2 (heme oxygenase 2)
- CLPX (caseinolytic mitochondrial matrix peptidase chaperone subunit X)
- BATF (basic leucine zipper ATF-like transcription factor)
- PSG3 (pregnancy specific beta-1-glycoprotein 3)
- ITSN1 (intersectin 1)
- ZC2HC1C (zinc finger C2HC-type containing 1C)
- ERBB2 (erb-b2 receptor tyrosine kinase 2)
- FLJ11292
- EFHD1 (EF-hand domain family member D1)
- SMYD3 (SET and MYND domain containing 3)
- TGFBR2 (transforming growth factor beta receptor 2)
- KDSR (3-ketodihydrosphingosine reductase)
- GABRG2 (gamma-aminobutyric acid type A receptor subunit gamma2)
- EFCAB14 (EF-hand calcium binding domain 14)
- MAPK13 (mitogen-activated protein kinase 13)
- STXBP2 (syntaxin binding protein 2)
- CADM3 (cell adhesion molecule 3)
- HNRNPL (heterogeneous nuclear ribonucleoprotein L)
- AGK (acylglycerol kinase)
- CYP1A1 (cytochrome P450 family 1 subfamily A member 1)
- DICER1 (dicer 1, ribonuclease III)
- MAPKAPK2 (MAPK activated protein kinase 2)
- FN1 (fibronectin 1)
- ALDH18A1 (aldehyde dehydrogenase 18 family member A1)
- CD3E (CD3 epsilon subunit of T-cell receptor complex)
- GUCY1A2 (guanylate cyclase 1 soluble subunit alpha 2)
- AGER (advanced glycosylation end-product specific receptor)
- CYP2C9 (cytochrome P450 family 2 subfamily C member 9)
- FGA (fibrinogen alpha chain)
- SHB (SH2 domain containing adaptor protein B)
- CD14 (CD14 molecule)
- ANXA2P3 (annexin A2 pseudogene 3)
- ITPK1 (inositol-tetrakisphosphate 1-kinase)
- AKAP9 (A-kinase anchoring protein 9)
- SEC63 (SEC63 protein translocation regulator)
- ADGRE3 (adhesion G protein-coupled receptor E3)
- STK38 (serine/threonine kinase 38)
- ARSD (arylsulfatase D)
- ME2 (malic enzyme 2)
- WDR83OS (WD repeat domain 83 opposite strand)
- DDX43 (DEAD-box helicase 43)
- MIS18A (MIS18 kinetochore protein A)
- RECK (reversion inducing cysteine rich protein with kazal motifs)
- ATP2C1 (ATPase secretory pathway Ca2+ transporting 1)
- ENPP1 (ectonucleotide pyrophosphatase/phosphodiesterase 1)
- CD24 (CD24 molecule)
- CA12 (carbonic anhydrase 12)
- PIK3R3 (phosphoinositide-3-kinase regulatory subunit 3)
- NUS1P3 (NUS1 pseudogene 3)
- ACTN4 (actinin alpha 4)
- NHLRC2 (NHL repeat containing 2)
- PCLAF (PCNA clamp associated factor)
- ADAM5 (ADAM metallopeptidase domain 5 (pseudogene))
- ILRUN (inflammation and lipid regulator with UBA-like and NBR1-like domains)
- DNAJC9 (DnaJ heat shock protein family (Hsp40) member C9)
- PNLIPRP2 (pancreatic lipase related protein 2 (gene/pseudogene))
- ACSL5 (acyl-CoA synthetase long chain family member 5)
- TRMO (tRNA methyltransferase O)
- DNAJB5 (DnaJ heat shock protein family (Hsp40) member B5)
- ATOX1 (antioxidant 1 copper chaperone)
- PDX1 (pancreatic and duodenal homeobox 1)
- DSG2 (desmoglein 2)
- NOTCH1 (notch receptor 1)
- CDC25A (cell division cycle 25A)
- MROH9 (maestro heat like repeat family member 9)
- CDC14B (cell division cycle 14B)
- MSH6 (mutS homolog 6)
- FGF18 (fibroblast growth factor 18)
- BCR (BCR activator of RhoGEF and GTPase)
